Set: valproic acid_homo sapiens_gpl4685_gse45587
Species: Homo sapiens
Database: Harmonizome dataset GEO Signatures of Differentially Expressed Genes for Small Molecules
Study: GSE45587
Link: http://www.ncbi.nlm.nih.gov/geo/query/acc.cgi?acc=GSE45587
Set type: small molecule perturbation
Association: gene-small molecule associations by differential expression of gene following small molecule perturbation
Measurement: gene expression by microarray

Increased expression (259):
ACLY, ACTB, ACTG1, ADNP, AIMP2, ANGEL2, ANP32B, APEX1, ASCL1, ATP1B1, ATP2A2, BCLAF1, BUB3, C1QBP, CANX, CAPRIN1, CCNA2, CCNB2, CCT2, CDK4, CERS2, CHTOP, CIRBP, CNBP, CNOT7,
COIL, COQ9, CRH, CSE1L, CTCF, CYB561, DARS1, DCTN6, DDX39A, DDX39B, DDX3X, DDX5, DHPS, DHX15, DKC1, DNAJA1, DOK4, EIF1, EIF2S2, EIF3D, EIF4A1, EIF4A2, EIF4B, EIF4EBP2P1, EIF4G2,
EIF5, ENC1, ENO1, EPAS1, FABP5, FAM163A, FSCN1, GANAB, GAPDH, GATA3, GHITM, GMNN, GNAS, GTF3A, H2AZ1, H3P6, HAND2-AS1, HDLBP, HIF1A, HINT1, HMGB1, HMGB2, HMGN2, HNRNPA0, HNRNPA1,
HNRNPAB, HNRNPC, HNRNPDL, HNRNPF, HNRNPH1, HNRNPH3, HNRNPR, HNRNPU, HSP90AB1, HSPA8, HSPA9, HSPE1, ID2, ILF2, INTS7, ISL1, ITM2B, IVNS1ABP, KARS1, KEAP1, KPNA2, KPNB1, LAMP5, LRBA, LRRN3,
LSM12, LSM3, LSM4, LUC7L2, MAB21L1, MAB21L2, MAPK1IP1L, MARCKS, MATR3, MCM2, MCM4, MCM5, MCM7, MEIS2, MMADHC, MORF4, MORF4L1, MRPL15, MRPL3, MRPL58, MRPS7, MTMR11, MTUS1, MYO1B, NACA,
NDUFA9, NDUFB4, NETO2, NFKBIA, NONO, NPM1, NRP1, NUCLEOLIN, NUP50, ODC1, PARP2, PCDH9, PCNA, PDHB, PEF1, PITPNB, PLK1, PNN, POLR2E, POMP, PPIA, PPP1CB, PPP1R8, PPP2CA, PRKAR1A,
PRMT1, PSMA1, PSMB1, PSMC1, PSMC3, PSMD3, PSME3, PTBP1, PTPRO, PUF60, PUM2, RAD21, RAN, RANBP1, RB1CC1, RBBP4, RBM25, RBM39, RFK, RGS4, RGS5, RHOA, RHOB, RPL10, RPL11,
RPL18AP3, RPL24, RPL29, RPL34, RPL41, RPS13, RPS2, RPS24, RPS26, RPS6, RRM2, RSL1D1, RSRC2, SELENOT, SEPHS1, SERBP1, SET, SF3B2, SINHCAF, SLC16A1, SLC25A6, SLC38A2, SLC6A2, SLC7A1, SMARCE1,
SMC4, SMYD2, SNRPE, SON, SPCS2, SREK1, SRSF1, SRSF10, SRSF2, SRSF3, SRSF5, SRSF6, SRSF7, STAG2, SUMO2, SUPT16H, SYNCRIP, TAF1D, TARS1, TCF4, TFAP2B, TLE4, TMOD1, TMPO, TMT1A,
TMX2, TMX4, TOB1, TOMM20, TPT1, TPX2, TRA2B, TRIB2, TSPAN3, TUBA1B, TUBA1C, TUBB, TYMS, U2AF1, UBE2C, UBE2I, UBQLN2, UCK2, UFC1, UQCR10, VCP, VDAC1, VDAC1P1, XPO1, XPOT,
XRCC5, YBX1, YWHAZ, ZBTB1, ZC3H11A, ZC3H4, ZFAND5, ZMYND11, ZNF207
